Gene set: CPC006 SW948 6H-cyclosporine-10.0
Species: Homo sapiens
Database: Enrichr library LINCS L1000 Chem Pert
Set type: genes differentially expressed after treatment with a drug or compound
Resource: https://clue.io/

Up-regulated or higher (46):
PRKX ERLIN1 GTF2H2B CNKSR1 DENR BAG3 GABRP CCND1 ASRGL1 JUN TRIM13 BBLN PGGHG ASGR2 SNCA CAPN6 CDHR1 ALG12 TRAM2 CCL25 CCDC144A DYNC1LI2 BRCA2 C5 CTRB2
ITGA4 ADCYAP1 CFH OGT RBM15B ASH1L BTBD2 CBLL1 C2CD5 BICD2 ADH5 DPM2 OR2B2 MVB12B RTN3 APOC4 GCAT EPN2 CAD VIPAS39 PRKAG2

Down-regulated or lower (20):
- ADCK2 (aarF domain containing kinase 2)
- HAVCR1 (hepatitis A virus cellular receptor 1)
- FOXD2 (forkhead box D2)
- DYNLL1 (dynein light chain LC8-type 1)
- ITGB5 (integrin subunit beta 5)
- DPT (dermatopontin)
- PPP1R17 (protein phosphatase 1 regulatory subunit 17)
- NCK2 (NCK adaptor protein 2)
- POLG2 (DNA polymerase gamma 2, accessory subunit)
- DCAF7 (DDB1 and CUL4 associated factor 7)
- ADAM28 (ADAM metallopeptidase domain 28)
- ANKRA2 (ankyrin repeat family A member 2)
- DNAJC1 (DnaJ heat shock protein family (Hsp40) member C1)
- POP4 (POP4 ribonuclease P/MRP subunit)
- G3BP1 (G3BP stress granule assembly factor 1)
- EML3 (EMAP like 3)
- DDX10 (DEAD-box helicase 10)
- ANGPTL2 (angiopoietin like 2)
- ADAMTS2 (ADAM metallopeptidase with thrombospondin type 1 motif 2)
- DTNA (dystrobrevin alpha)
